Set: Hydroxyfasudil_NCI-H460
Species: Homo sapiens
Database: Harmonizome dataset Tahoe Therapeutics Tahoe 100M Perturbation Atlas
Description: Hydroxyfasudil perturbation in NCI-H460 cell line (Tahoe Therapeutics)
Set type: drug perturbation
Association: gene-drug perturbation associations by differential expression of gene following drug perturbation
Measurement: gene expression by RNA-seq

Increased expression (100):
HSP90AA1, HSP90AB1, RPS6, CD55, VIM, RPS8, SMOC1, GAPDH, TNFAIP3, RPL26, RPS3, FMNL2, ATP2B1, ENO1, NPM1, SH3KBP1, HSPD1, RPL21, LSAMP, PITPNC1, RPS17, RPS12, EEF2, MAP7, DYNC1H1,
RPL12, RPL31, ZSWIM6, GBE1, RPL3, AUTS2, UBC, BZW1, AKAP13, FNIP1, TPT1, LDHA, CTIF, SQSTM1, KYNU, IFIT2, HSPA8, HNRNPA1, NR4A2, RACK1, PRELID2, XYLT1, LOC102724023, CALM1, MCL1,
HERC4, RPLP1, MSN, DNAJC5, PRKN, HSPA1A, DPP10, RPS19, FTH1, KRT19, BNIP3L, SLC44A1, IFIT3, BNIP3, CD44, CHL1, ASTN2, SVIL, LMNA, CLU, CHD1, SLC25A6, RPL7A, HSPH1, PTPRM,
DNER, ANXA1, MYL6, SET, SRRM2, IRS2, RPS27, RPL18, PCBP2, ATP1B3, MACF1, RPS14, NRXN3, GPC6, PSD3, EZR, B2M, KTN1, RPL19, RPS4Y1, ZMIZ1, PTPN14, FNDC3A, SPTBN1, RPL7

Decreased expression (100):
EFNA5, HSPA5, CDH11, NAMPT, GDA, FN1, TXNRD1, MDM2, PDE4D, SMYD3, CYP1B1, LIMCH1, NALF1, TRIO, TFPI2, SEMA3A, NRCAM, NEK7, SLC7A11, RTN4, SLC39A8, RBM39, RASSF8, NPAS2, TM4SF1,
SLC7A2, ADAMTS6, PCBP3, TMSB10, TNPO1, ASPH, PDE10A, SPOCK1, COL5A2, GNAS, ELL2, COL4A5, TGFBI, SAMD4A, OGA, HNRNPA2B1, RBMS3, PTGR1, CSGALNACT1, EPB41L3, FNDC3B, VCL, PTPN12, BCAR3, DCBLD2,
KPNB1, PBX1, SCD, AOPEP, RPS24, CTSC, ATAD1, TFPI, BMERB1, DOCK4, ITPRID2, PRRC2B, HIF1A, COL8A1, MON2, BRWD3, SRGAP1, ZMYND8, BCAS3, MAP3K2, ENAH, NCOA7, HNRNPU, ADGRB3, MARCHF6,
SPRED2, ABCC2, PALLD, PUM2, AGAP1, PRKD3, POLR2A, USP3, TNFRSF10B, AGFG1, PNISR, RAB1A, ZBTB38, COL4A6, ZC3HAV1, SCN3A, CEP95, CANX, TRA2A, ARFGEF2, PDLIM5, PTEN, TAOK1, COG5, FBXL13
